Gene set: AD-66-NV75_0.1uM
Species: Homo sapiens
Database: Harmonizome dataset NIBR DRUG-seq U2OS MoA Box Gene Expression Profiles
Description: Dose=0.1uM, 3-amino-N-[4-[(3S)-3-aminopiperidin-1-yl]pyridin-3-yl]-6-(2,6-difluorophenyl)pyridine-2-carboxamide, Pim Kinase Inhibitors targeting PIM1, PIM2, PIM3 (Novartis, 24894053)
Link: https://pubchem.ncbi.nlm.nih.gov/compound/24894053
Set type: drug perturbation
Association: gene-drug perturbation associations by differential expression of gene following drug perturbation
Measurement: gene expression by RNA-seq

Increased expression (23):
- RPS28 (ribosomal protein S28)
- RPS16 (ribosomal protein S16)
- RPS18 (ribosomal protein S18)
- MTHFD1 (methylenetetrahydrofolate dehydrogenase, cyclohydrolase and formyltetrahydrofolate synthetase 1)
- MYL2 (myosin light chain 2)
- RPS11 (ribosomal protein S11)
- PPIC (peptidylprolyl isomerase C)
- RPL37 (ribosomal protein L37)
- RPS3 (ribosomal protein S3)
- RPL35 (ribosomal protein L35)
- MRPL14 (mitochondrial ribosomal protein L14)
- CENPM (centromere protein M)
- LAMP1 (lysosome associated membrane protein 1)
- TAGLN (transgelin)
- ZNF90 (zinc finger protein 90)
- VPS4A (vacuolar protein sorting 4 homolog A)
- LSM7 (LSM7 homolog, U6 small nuclear RNA and mRNA degradation associated)
- NOP53 (NOP53 ribosome biogenesis factor)
- SPCS1 (signal peptidase complex subunit 1)
- C1orf122 (chromosome 1 open reading frame 122)
- RAB43 (RAB43, member RAS oncogene family)
- DAD1 (defender against cell death 1)
- APRT (adenine phosphoribosyltransferase)

Decreased expression (35):
OXCT1, EIF1, CUL4B, DPYSL5, MOB4, LRRC28, SOAT1, DMAP1, ZSCAN22, KRT10, CCL26, CCNC, TSLIG2, TOR1AIP2, PTGES2, ZBED8L, TMSB4X, POLR2G, AUTS2, DNAJC25-GNG10, DGUOK, PIK3R3, PDK3, AIG1, NDUFB2,
STAT1, TPST2, SGSM2, PTGES3, ILRUN, TMEM127, VTA1, FASTKD2, SQSTM1, PNO1
